Organism: Homo sapiens
Source: CM4AI KOLF21J CRISPRi Gene Perturbation Atlas, Harmonizome

Up-regulated genes (23):
ACTR3C, ASB14, CCL20, CD300LF, CD48, CLEC5A, CPB2, DAPL1, DMRTC1B, EPHX4, FAM177B, GABRD, GSTM2, H2BC17, KY, MUSK, NACA2, PRB4, PRICKLE4, SCN2B, SHROOM4, TAFA4, ZMYND10

Silenced gene: FERMT2
